CPC017 A549 24H-dfb-10.0
Homo sapiens, Enrichr library LINCS L1000 Chem Pert

Set type: genes differentially expressed after treatment with a drug or compound
Resource: https://clue.io/

Up-regulated or higher (42):
- ATG4A (autophagy related 4A cysteine peptidase)
- KAZN (kazrin, periplakin interacting protein)
- NRIP3 (nuclear receptor interacting protein 3)
- CCKAR (cholecystokinin A receptor)
- IFNA2 (interferon alpha 2)
- ABI2 (abl interactor 2)
- FERMT2 (FERM domain containing kindlin 2)
- PLSCR2 (phospholipid scramblase 2)
- RFX1 (regulatory factor X1)
- ATP2B2 (ATPase plasma membrane Ca2+ transporting 2)
- SYNRG (synergin gamma)
- PIK3R3 (phosphoinositide-3-kinase regulatory subunit 3)
- GMDS (GDP-mannose 4,6-dehydratase)
- ALMS1 (ALMS1 centrosome and basal body associated protein)
- PLXDC1 (plexin domain containing 1)
- STAMBP (STAM binding protein)
- PPP1R14B (protein phosphatase 1 regulatory inhibitor subunit 14B)
- RNF19B (ring finger protein 19B)
- CYP2E1 (cytochrome P450 family 2 subfamily E member 1)
- ULK2 (unc-51 like autophagy activating kinase 2)
- TGFB2 (transforming growth factor beta 2)
- RFPL2 (ret finger protein like 2)
- NCK2 (NCK adaptor protein 2)
- CREB1 (cAMP responsive element binding protein 1)
- MYO1F (myosin IF)
- CCDC144A (coiled-coil domain containing 144A)
- ATP2C1 (ATPase secretory pathway Ca2+ transporting 1)
- OGT (O-linked N-acetylglucosamine (GlcNAc) transferase)
- DENND1C (DENN domain containing 1C)
- CRBN (cereblon)
- CUL9 (cullin 9)
- HDGFL3 (HDGF like 3)
- C2orf72 (chromosome 2 open reading frame 72)
- DNTTIP2 (deoxynucleotidyltransferase terminal interacting protein 2)
- PRX (periaxin)
- NMT1 (N-myristoyltransferase 1)
- KIAA0319L (KIAA0319 like)
- MARS1 (methionyl-tRNA synthetase 1)
- KCNJ12 (potassium inwardly rectifying channel subfamily J member 12)
- STX1A (syntaxin 1A)
- BAG3 (BAG cochaperone 3)
- SLC29A1 (solute carrier family 29 member 1 (Augustine blood group))

Down-regulated or lower (41):
- MTCL1 (microtubule crosslinking factor 1)
- FTSJ1 (FtsJ RNA 2'-O-methyltransferase 1)
- AOAH (acyloxyacyl hydrolase)
- PCK2 (phosphoenolpyruvate carboxykinase 2, mitochondrial)
- KLK13 (kallikrein related peptidase 13)
- NR2F6 (nuclear receptor subfamily 2 group F member 6)
- CD7 (CD7 molecule)
- KIF18B (kinesin family member 18B)
- FAM149B1 (family with sequence similarity 149 member B1)
- MAP1LC3B (microtubule associated protein 1 light chain 3 beta)
- CASK (calcium/calmodulin dependent serine protein kinase)
- BBIP1 (BBSome interacting protein 1)
- ZNF821 (zinc finger protein 821)
- CXCL13 (C-X-C motif chemokine ligand 13)
- CEBPE (CCAAT enhancer binding protein epsilon)
- CCDC22 (CCC complex scaffolding subunit CCDC22)
- HS2ST1 (heparan sulfate 2-O-sulfotransferase 1)
- DDX19A (DEAD-box helicase 19A)
- COL8A1 (collagen type VIII alpha 1 chain)
- MAOB (monoamine oxidase B)
- ST3GAL6 (ST3 beta-galactoside alpha-2,3-sialyltransferase 6)
- ZNF83 (zinc finger protein 83)
- HCN2 (hyperpolarization activated cyclic nucleotide gated potassium and sodium channel 2)
- ELAVL1 (ELAV like RNA binding protein 1)
- RARB (retinoic acid receptor beta)
- PMPCA (peptidase, mitochondrial processing subunit alpha)
- LILRB3 (leukocyte immunoglobulin like receptor B3)
- ITGB3 (integrin subunit beta 3)
- LINC00588 (long independently transcribed non-coding RNA 588)
- CCR1 (C-C motif chemokine receptor 1)
- DMWD (DM1 locus, WD repeat containing)
- ZNF862 (zinc finger protein 862)
- NOP14-AS1 (NOP14 antisense RNA 1)
- DRAM1 (DNA damage regulated autophagy modulator 1)
- GNAO1 (G protein subunit alpha o1)
- DYNLL1 (dynein light chain LC8-type 1)
- RAB4A (RAB4A, member RAS oncogene family)
- EPOR (erythropoietin receptor)
- AOC2 (amine oxidase copper containing 2)
- PNLIPRP2 (pancreatic lipase related protein 2 (gene/pseudogene))
- FAM234B (family with sequence similarity 234 member B)
